Organism: Homo sapiens
Source: CM4AI KOLF21J CRISPRi Gene Perturbation Atlas, Harmonizome

Up-regulated genes (343):
ABHD8, ADCY6, AFF4, AGBL3, ALDH1L2, ALDH4A1, ALG1, ALG12, ALG2, ALX3, AMY2B, ANGEL1, ANKRD46, ANKRD54, ARAP1, ARHGDIA, ARK2N, ATG4B, ATRN, ATXN1, B3GAT2, BAHD1, BDP1, BFSP1, BICDL2,
BMF, BOC, C14orf39, C17orf75, C1orf50, C1QTNF6, C4orf36, CABYR, CALCOCO2, CAMK2N1, CAND2, CAPS2, CBY3, CCDC120, CCDC127, CCDC144A, CCDC71L, CD7, CDC42SE1, CDK2, CDK5RAP1, CEMIP, CEMIP2, CEP104, CEPT1,
CERK, CFAP210, CFLAR, CGAS, CGNL1, CHMP2A, CHPF2, CLSTN2, CLTCL1, CMKLR2, CNOT11, CNTN3, COA8, COASY, COL5A2, COQ5, COQ8B, CPSF3, CPSF4, CREB3L4, CSTPP1, CTTNBP2NL, CWF19L1, CXCR5, CYB5R4,
CYP4X1, DBNL, DDHD1, DEPTOR, DNAJC14, DOCK7, DPY19L1, DPYSL4, DQX1, DRC8, E2F1, EEIG2, ELFN1, ENTPD4, EOGT, ERP29, FAAP20, FAM184B, FAM185A, FAM53A, FANCE, FEZF1, FNDC4, FOLR3, FRG1,
FUNDC2, GABRB3, GAS7, GATM, GCH1, GFRA3, GIPC2, GLRA3, GM2A, GOLGA5, GPR137, GPSM1, GSG1L, GXYLT2, HHIP, HHLA1, HNMT, HROB, HSCB, HSF2BP, HTR1E, IDS, IFT20, IFT38, IKZF4,
IKZF5, IL4R, INTS15, ITGA2, ITIH5, ITPKB, ITPRIPL1, JAG1, JAML, JMJD8, KCNK12, KCTD13, KIF5A, KIN, KLRG2, L3MBTL4, LAD1, LDOC1, LIPA, LIPG, LOXHD1, LOXL1, LRGUK, MAGEL2, MAN1C1,
MAP1S, MAP3K1, MAP3K10, MAP3K5, MAP7D1, MAPK1, MBLAC2, MCM8, MED25, MEMO1, METTL13, MID1IP1, MIF, MNT, MORN1, MOSPD2, MOXD1, MRPL24, MRPS22, MTCL2, MTFP1, MTPAP, MYO1H, NBPF10, NCAPH2,
NDEL1, NDST1, NEFH, NF2, NOMO1, NOS1, NRAS, NTAN1, NUCB2, NYNRIN, OGN, OIP5, OPTN, OXNAD1, PABIR3, PABPC4L, PAH, PARD6A, PARP6, PASK, PAXIP1, PCBP4, PCF11, PCNA, PDHA1,
PET117, PGBD4, PGM1, PHKA2, PIF1, PKD2L2, PLEKHA5, PLEKHA6, PLIN2, PMVK, POU2F2, PPIF, PPIL2, PPP2CA, PQBP1, PRAM1, PRELID3A, PRICKLE2, PRR36, PTOV1, RAB19, RAB2B, RARG, RBMS1, RCOR2,
REDIC1, RGS16, RGS9, RHBDD1, RHOBTB1, RNF14, RNF175, RNF187, RNF20, RNF26, RPUSD3, RRP1, RTL8A, RYBP, SCAND3, SCG3, SCRN1, SDR39U1, SEC23B, SEMA4B, SEPTIN3, SERPING1, SGK3, SIK1, SKA1,
SLC12A9, SLC22A4, SLC2A10, SLC30A9, SLC33A2, SLC35B3, SLC38A10, SLC7A6OS, SLC8A1, SLFN13, SMAD1, SMAD7, SMARCAL1, SMURF1, SNAI1, SNAPC4, SNX11, SNX32, SOCS7, SPNS1, SSBP2, SSTR2, STX19, SULT4A1, SUPT7L,
SYCE1L, TAF11, TGFB3, THBS3, TIGD4, TINF2, TM2D2, TM6SF2, TMEM106A, TMEM128, TMEM170B, TMEM201, TMEM276, TMEM44, TNNI3, TOB1, TPD52L1, TRIM13, TRIM36, TRIM54, TRIP4, TTC12, TTPA, TXNDC15, TYK2,
TYRO3, TYW2, UBQLN2, UBXN6, UPF1, USB1, VAPB, VKORC1, VPS18, VPS26B, VPS52, VWA1, WDR62, WDR81, WIPI1, XPNPEP1, XRRA1, YIPF5, ZBTB46, ZDHHC23, ZFC3H1, ZFTRAF1, ZKSCAN2, ZKSCAN8, ZNF17,
ZNF174, ZNF213, ZNF264, ZNF326, ZNF44, ZNF497, ZNF512B, ZNF548, ZNF550, ZNF611, ZNF621, ZNF622, ZNF672, ZNF763, ZNF865, ZNF879, ZNF93, ZSCAN2

Silenced gene: INTS7
